Gene set: LJP005 MCF10A 24H-PD-0325901-10
Species: Homo sapiens
Database: Enrichr library LINCS L1000 Chem Pert
Set type: genes differentially expressed after treatment with a drug or compound
Resource: https://clue.io/

Up-regulated or higher (122):
- PLCB1 (phospholipase C beta 1)
- FRY (FRY microtubule binding protein)
- HLA-DRA (major histocompatibility complex, class II, DR alpha)
- NEBL (nebulette)
- STC1 (stanniocalcin 1)
- TNS1 (tensin 1)
- STAB1 (stabilin 1)
- PTN (pleiotrophin)
- FAM107A (family with sequence similarity 107 member A)
- CFD (complement factor D)
- TMOD1 (tropomodulin 1)
- BTN3A3 (butyrophilin subfamily 3 member A3)
- H2BC12 (H2B clustered histone 12)
- PLBD1 (phospholipase B domain containing 1)
- FGF9 (fibroblast growth factor 9)
- ITGAV (integrin subunit alpha V)
- FOSB (FosB proto-oncogene, AP-1 transcription factor subunit)
- CP (ceruloplasmin)
- HGF (hepatocyte growth factor)
- BTG2 (BTG anti-proliferation factor 2)
- RGS1 (regulator of G protein signaling 1)
- EXPH5 (exophilin 5)
- HLA-E (major histocompatibility complex, class I, E)
- MAN1C1 (mannosidase alpha class 1C member 1)
- FOLR1 (folate receptor alpha)
- MXI1 (MAX interactor 1, dimerization protein)
- F13A1 (coagulation factor XIII A chain)
- P4HTM (prolyl 4-hydroxylase, transmembrane)
- CYP4B1 (cytochrome P450 family 4 subfamily B member 1)
- SOD2 (superoxide dismutase 2)
- NOTCH3 (notch receptor 3)
- APOLD1 (apolipoprotein L domain containing 1)
- TNFSF10 (TNF superfamily member 10)
- S100A4 (S100 calcium binding protein A4)
- SULT1A1 (sulfotransferase family 1A member 1)
- ACKR3 (atypical chemokine receptor 3)
- NUPR1 (nuclear protein 1, transcriptional regulator)
- ABHD4 (abhydrolase domain containing 4, N-acyl phospholipase B)
- AKR1C1 (aldo-keto reductase family 1 member C1)
- ABCG2 (ATP binding cassette subfamily G member 2 (JR blood group))
- CLU (clusterin)
- MINDY1 (MINDY lysine 48 deubiquitinase 1)
- FGFR4 (fibroblast growth factor receptor 4)
- RGS5 (regulator of G protein signaling 5)
- LPAR6 (lysophosphatidic acid receptor 6)
- C1R (complement C1r)
- IGFBP3 (insulin like growth factor binding protein 3)
- TRAK1 (trafficking kinesin protein 1)
- IL6 (interleukin 6)
- TRIM22 (tripartite motif containing 22)
- CFB (complement factor B)
- AKR1C2 (aldo-keto reductase family 1 member C2)
- ATF3 (activating transcription factor 3)
- ERBB4 (erb-b2 receptor tyrosine kinase 4)
- SELENBP1 (selenium binding protein 1)
- PLPP3 (phospholipid phosphatase 3)
- PIK3R1 (phosphoinositide-3-kinase regulatory subunit 1)
- IFI27 (interferon alpha inducible protein 27)
- SCPEP1 (serine carboxypeptidase 1)
- LBP (lipopolysaccharide binding protein)
- MAGEA3 (MAGE family member A3)
- IGFBP7 (insulin like growth factor binding protein 7)
- PLAAT4 (phospholipase A and acyltransferase 4)
- ALDH1A1 (aldehyde dehydrogenase 1 family member A1)
- ENTPD1 (ectonucleoside triphosphate diphosphohydrolase 1)
- GATA3 (GATA binding protein 3)
- CA12 (carbonic anhydrase 12)
- MXRA5 (matrix remodeling associated 5)
- SYNE2 (spectrin repeat containing nuclear envelope protein 2)
- FCGBP (Fc gamma binding protein)
- GSTM3 (glutathione S-transferase mu 3)
- KAT6B (lysine acetyltransferase 6B)
- SPOCK1 (SPARC (osteonectin), cwcv and kazal like domains proteoglycan 1)
- DST (dystonin)
- YPEL5 (yippee like 5)
- MAN1A1 (mannosidase alpha class 1A member 1)
- RRAGD (Ras related GTP binding D)
- CRYAB (crystallin alpha B)
- KRT19 (keratin 19)
- GPX2 (glutathione peroxidase 2)
- SYBU (syntabulin)
- FBLN1 (fibulin 1)
- PTGER4 (prostaglandin E receptor 4)
- VAMP1 (vesicle associated membrane protein 1)
- PVALB (parvalbumin)
- KDM3A (lysine demethylase 3A)
- TMT1A (thiol methyltransferase 1A)
- LGALS3BP (galectin 3 binding protein)
- KLHL24 (kelch like family member 24)
- CD44 (CD44 molecule (IN blood group))
- COXFA4L2 (cytochrome c oxidase hypoxia associated subunit FA4L2)
- ZIC1 (Zic family zinc finger 1)
- MYO5C (myosin VC)
- HSPB8 (heat shock protein family B (small) member 8)
- MUC1 (mucin 1, cell surface associated)
- TSC22D3 (TSC22 domain family member 3)
- STK38L (serine/threonine kinase 38 like)
- IFITM1 (interferon induced transmembrane protein 1)
- FMO3 (flavin containing dimethylaniline monoxygenase 3)
- IGFBP5 (insulin like growth factor binding protein 5)
- MCCC2 (methylcrotonyl-CoA carboxylase subunit 2)
- UST (uronyl 2-sulfotransferase)
- IRF9 (interferon regulatory factor 9)
- CELF2 (CUGBP Elav-like family member 2)
- H2BC5 (H2B clustered histone 5)
- MAOA (monoamine oxidase A)
- H2AC6 (H2A clustered histone 6)
- ISG15 (ISG15 ubiquitin like modifier)
- LTBP1 (latent transforming growth factor beta binding protein 1)
- GPNMB (glycoprotein nmb)
- PDE10A (phosphodiesterase 10A)
- CD9 (CD9 molecule)
- C1S (complement C1s)
- GPX3 (glutathione peroxidase 3)
- RCBTB2 (RCC1 and BTB domain containing protein 2)
- ZNF264 (zinc finger protein 264)
- NRCAM (neuronal cell adhesion molecule)
- C3 (complement C3)
- HILPDA (hypoxia inducible lipid droplet associated)
- KRT13 (keratin 13)
- SULF1 (sulfatase 1)
- RARRES1 (retinoic acid receptor responder 1)

Down-regulated or lower (110):
- RFC3 (replication factor C subunit 3)
- MCM6 (minichromosome maintenance complex component 6)
- SRM (spermidine synthase)
- PRC1 (protein regulator of cytokinesis 1)
- HSP90AA1 (heat shock protein 90 alpha family class A member 1)
- DONSON (DNA replication fork stabilization factor DONSON)
- RACGAP1 (Rac GTPase activating protein 1)
- MCM7 (minichromosome maintenance complex component 7)
- UPP1 (uridine phosphorylase 1)
- THBS1 (thrombospondin 1)
- CENPU (centromere protein U)
- FLNA (filamin A)
- SEPTIN11 (septin 11)
- MAP4K4 (mitogen-activated protein kinase kinase kinase kinase 4)
- UBE2C (ubiquitin conjugating enzyme E2 C)
- SNRPB (small nuclear ribonucleoprotein polypeptides B and B1)
- AURKA (aurora kinase A)
- KIF20A (kinesin family member 20A)
- SMC4 (structural maintenance of chromosomes 4)
- FOSL1 (FOS like 1, AP-1 transcription factor subunit)
- LBR (lamin B receptor)
- BLMH (bleomycin hydrolase)
- TUBB (tubulin beta class I)
- ELAVL1 (ELAV like RNA binding protein 1)
- ASPM (assembly factor for spindle microtubules)
- ENO1 (enolase 1)
- TGFB1 (transforming growth factor beta 1)
- CDCA3 (cell division cycle associated 3)
- KPNA2 (karyopherin subunit alpha 2)
- PLK1 (polo like kinase 1)
- STMN1 (stathmin 1)
- FSCN1 (fascin actin-bundling protein 1)
- UAP1 (UDP-N-acetylglucosamine pyrophosphorylase 1)
- CDC6 (cell division cycle 6)
- RAD51AP1 (RAD51 associated protein 1)
- ANXA3 (annexin A3)
- HSPD1 (heat shock protein family D (Hsp60) member 1)
- SPATS2L (spermatogenesis associated serine rich 2 like)
- FXYD5 (FXYD domain containing ion transport regulator 5)
- EIF4EBP1 (eukaryotic translation initiation factor 4E binding protein 1)
- GINS2 (GINS complex subunit 2)
- PSPH (phosphoserine phosphatase)
- LMNB1 (lamin B1)
- RANBP1 (RAN binding protein 1)
- DKK1 (dickkopf Wnt signaling pathway inhibitor 1)
- MCM3 (minichromosome maintenance complex component 3)
- KRT6B (keratin 6B)
- TUBB6 (tubulin beta 6 class V)
- BIRC5 (baculoviral IAP repeat containing 5)
- PCLAF (PCNA clamp associated factor)
- H4C3 (H4 clustered histone 3)
- CDKN3 (cyclin dependent kinase inhibitor 3)
- SERPINE2 (serpin family E member 2)
- TACC3 (transforming acidic coiled-coil containing protein 3)
- BZW1 (basic leucine zipper and W2 domains 1)
- TUBA4A (tubulin alpha 4a)
- MALL (mal, T cell differentiation protein like)
- TFF1 (trefoil factor 1)
- CCN1 (cellular communication network factor 1)
- SLC16A3 (solute carrier family 16 member 3)
- GAL (galanin and GMAP prepropeptide)
- ACTB (actin beta)
- CEP55 (centrosomal protein 55)
- PTTG1 (PTTG1 regulator of sister chromatid separation, securin)
- CSE1L (chromosome segregation 1 like)
- TOP2A (DNA topoisomerase II alpha)
- DNAJC9 (DnaJ heat shock protein family (Hsp40) member C9)
- DUSP6 (dual specificity phosphatase 6)
- IER3 (immediate early response 3)
- UBE2S (ubiquitin conjugating enzyme E2 S)
- CDKN2C (cyclin dependent kinase inhibitor 2C)
- PHLDA2 (pleckstrin homology like domain family A member 2)
- ABCE1 (ATP binding cassette subfamily E member 1)
- CDK1 (cyclin dependent kinase 1)
- IFRD2 (interferon related developmental regulator 2)
- CENPN (centromere protein N)
- CKS2 (CDC28 protein kinase regulatory subunit 2)
- CCNA2 (cyclin A2)
- CCNB2 (cyclin B2)
- COTL1 (coactosin like F-actin binding protein 1)
- MCM2 (minichromosome maintenance complex component 2)
- FEN1 (flap structure-specific endonuclease 1)
- EREG (epiregulin)
- DTL (denticleless E3 ubiquitin protein ligase adapter)
- RAC2 (Rac family small GTPase 2)
- ZWINT (ZW10 interacting kinetochore protein)
- PHLDA1 (pleckstrin homology like domain family A member 1)
- NCAPG (non-SMC condensin I complex subunit G)
- HMGB2 (high mobility group box 2)
- CKS1B (CDC28 protein kinase regulatory subunit 1B)
- DLGAP5 (DLG associated protein 5)
- KIF14 (kinesin family member 14)
- TYMS (thymidylate synthetase)
- MTHFD2 (methylenetetrahydrofolate dehydrogenase (NADP+ dependent) 2, methenyltetrahydrofolate cyclohydrolase)
- PCNA (proliferating cell nuclear antigen)
- DUSP4 (dual specificity phosphatase 4)
- CDC20 (cell division cycle 20)
- CDCA4 (cell division cycle associated 4)
- RRM2 (ribonucleotide reductase regulatory subunit M2)
- EZH2 (enhancer of zeste 2 polycomb repressive complex 2 subunit)
- AREG (amphiregulin)
- JPT1 (Jupiter microtubule associated homolog 1)
- DEGS1 (delta 4-desaturase, sphingolipid 1)
- PBK (PDZ binding kinase)
- MCM5 (minichromosome maintenance complex component 5)
- PAICS (phosphoribosylaminoimidazole carboxylase and phosphoribosylaminoimidazolesuccinocarboxamide synthase)
- CDC25A (cell division cycle 25A)
- MAD2L1 (mitotic arrest deficient 2 like 1)
- VRK1 (VRK serine/threonine kinase 1)
- TPX2 (TPX2 microtubule nucleation factor)
